Organism: Homo sapiens
Source: Enrichr library LINCS L1000 CRISPR KO Consensus Sigs
Set type: genes differentially expressed after knockdown, knockout, mutation or overexpression of the named gene
Resource: https://maayanlab.cloud/sigcom-lincs/#/Download

Up-regulated or higher (246):
HSPB8, AMDHD2, VAMP8, PDLIM3, PTP4A3, TENT4A, DUSP4, HTRA1, MTCL1, RHOD, MB, DEGS1, BMP2, SMAD7, SOWAHC, DSE, PDPK1, BTBD3, HOPX, ENC1, AMIGO2, LPCAT1, PLXNA1, PLBD1, WASL,
ENPP1, RNF167, PXDC1, CLGN, RAP2A, USP7, GAREM1, SEMA3C, PHACTR2, DES, AMOTL2, PGLS, NFATC3, PON3, AKAP8L, HSD17B2, NSMF, GPX3, SHB, KMT5B, RIN2, RIPK4, KRT7, LTBP3, MLLT3,
AKR1C2, NAA15, ABCG1, PRSS8, ZNF12, TAX1BP3, FAM53B, CDH3, PIEZO1, AKR1C1, PPL, CGA, TMEM45A, FBP1, EPS8L2, KRT16, MBOAT7, EZR, ITPR3, AP1M2, ACTC1, TXLNA, GNA11, EFNB2, RC3H2,
MGAT4B, KLF5, BCAP31, HSPA1A, MBP, TAGLN, ADCY9, DGKZ, KDELR1, CERK, TES, CHAC1, LMNA, PDXK, SLC7A5, IFRD2, PDE4D, ACTN4, CTSD, STK25, KRAS, CYP26B1, ANXA4, NUCB1, LY6E,
CCND1, EFNA1, PLOD3, SLC26A2, NVL, SLIT2, ACTA1, NELL2, SIK1, BRD4, TPSAB1, RETREG1, UBE2S, GLS, RHOBTB3, RYBP, EHBP1L1, TSPAN8, PEG3, KIF5B, PARP12, NUAK1, CHST2, VNN1, COL16A1,
ASS1, ESRP2, AGR2, TOX3, SBF1, NOTCH1, MN1, RTN2, DDAH1, PRKCZ, WSB1, ABCA2, CTSZ, ALDH3A2, REEP1, SDC1, AK1, LUM, RRBP1, COL9A2, NCOA3, ST18, MEST, SFN, DPYSL2,
RXRA, JAG1, CD9, DLK1, AGRN, TNNI2, ELN, CDS1, PDCD6, CBX6, MYO6, AQP3, STAP2, TOMM40, LRRC1, SERPINB5, SLC16A6, PPP2R5E, TULP4, EXT1, SREBF1, DENND1B, CTNND1, GSTT1, LIMCH1,
PLEKHM1, FTH1, NECTIN2, LYPD3, PERP, CUX1, ZNF331, LAMA5, SPINT2, TNNC1, SLC38A1, QPCT, IL13RA2, FOXF2, RABAC1, ZBED5, TPSB2, TSPAN13, SOCS1, MED13, EIF1AX, DACH1, KRT17, KAZN, CASP10,
VPS37B, PMM2, TUBA4A, CLEC2B, S100P, BAD, TNNC2, PTGES2, CREB1, NBPF10, ZBTB35, MAP7, ZNF91, PMP22, MFAP2, KLF13, FIS1, SLCO4A1, DAPK1, FST, MRPS12, JUNB, PLXNB2, OSR2, JUP,
TUFT1, TYMP, MAPKBP1, ABHD2, NXN, GPR161, ZC3H12A, AGAP1, CRLF1, CTSK, EIF3B, MMP2, ABCC3, IRS1, COL2A1, COMP, NAV2, SCUBE2, OSBPL10, CEP350, PDE10A

Down-regulated or lower (243):
BCAT1, EGR3, CLEC11A, LCP1, LSM5, CAST, MT2A, NME4, SDHD, EIF4B, DAXX, CCR7, MT1H, KRT5, MT1HL1, AREG, BBOX1, CXCL12, NID1, GCA, TSPAN3, RPL14, SRSF1, PLEK, CNOT4,
ATP6V1B2, LY86, MNDA, GMFG, SAP30BP, CD200, PAK1, SLC4A1, MYB, BTG3, AMACR, CLDN10, HOXB7, C3, SERPINA1, TNC, CTNNA2, CA2, PEA15, SEC14L1, BEX1, CHL1, GC, FLT3, NCK1,
GATM, MRPL15, CLU, TF, OXTR, PCLAF, FGB, PHLDA1, CPOX, GREB1, PRKCA, XBP1, B3GNT2, CD36, FOXJ2, AKAP7, STXBP6, ZC3H13, PTDSS1, KIFAP3, IFI16, CRIP1, ALOX5, APOH, CSTA,
PCYOX1L, CYP1B1, CDKN2C, MAL, ATP6V1H, CXCL8, IGFBP2, SELL, SLC16A1, THYN1, TMEM255A, SLC4A4, LPXN, SATB2, STEAP1, ACAT1, MT1G, GAPDH, SCG2, HPX, ABHD10, VCAN, GRIA2, RCAN1, MT1X,
JPT1, RPL36, SLC15A2, POLE2, ELANE, UQCRB, ANXA1, EAPP, CLNS1A, SERPINE2, RBP1, COMMD10, AGPS, RBMX, LXN, CD93, PFDN5, LTF, DEFB1, SH3GLB1, MMP1, ATP5MC2, ADA2, RUNX3, PCTP,
ANPEP, AGTR1, HEY1, EIF1AY, GRB7, CD59, CTSG, SERPINB1, RUBCNL, HLA-DOB, LMO2, ANG, RARRES1, SCGB2A1, AKT3, APLP2, COX5B, CDK14, RPS26, PLSCR1, RNASE2, TRIM22, NOLC1, TFF3, ATG3,
ALDH1A1, LMCD1, ALB, ADAM19, CEP170, OLFML3, RPS17, NCAPD3, RSL24D1, XPO7, ME2, ARL3, EEF1AKMT3, PCM1, VTN, IFI27, TSPAN7, ZFP36L2, MPP1, SRGN, CD40, SERPINB2, HBB, KHDRBS3, NTRK2,
RALB, ADH1C, PTX3, ATP5PD, MSX1, S100A9, MARCKS, ESD, HOXB2, BCL2A1, BST1, MT1E, GLUD2, PSMB3, FGG, GLUD1, IMPDH2, UGT2B28, TNFAIP6, GSTO1, HBD, STK17A, RWDD3, LAMP3, CDH2,
ST3GAL6, SERPINB9, MDFIC, S1PR1, ADIRF, BAMBI, S100B, CNN3, MT3, AGT, AZIN1, SLC5A6, COL5A2, MAP2K6, ALCAM, COX7B, LRIG1, TCEA1, UBE2A, GLUL, MICB, NMI, CFI, AQP9, NTS,
TCN1, GLOD4, NUDT21, RGS4, COX4I1, IGFBP5, MS4A3, CDK2, APOC2, SYBU, TXNL1, MAP4K4, GGH, UCHL1, DPYD, HILPDA, CLDND1, FABP5

Gene set: GUK1
